K562 ITSA-1 1ΜM 24H
Homo sapiens, Enrichr library Sciplex Drug Perturbation Signatures 2025

Set type: genes differentially expressed after treatment with a drug or compound
Resource: https://jaspar.elixir.no/

Up-regulated or higher (499):
DNAJC11, THOC2, HIPK2, NUP160, GOLM2, UHMK1, SMAD2, SETX, ZDHHC14, ARL5A, NECTIN2, STX5, HEXB, RAPGEF2, PDPK1, HIVEP1, NLRP1, NMT1, HNRNPD, ZBTB20, RIPOR3, G3BP2, BAZ2B, AIRIM, DNPEP,
DHX57, CSAD, KARS1, TTF1, CRKL, POU2F1, ABHD5, BRWD1, PCCA, FLNB, METTL15, ACVR1, DENND4C, TLK2, MTDH, ATAD2B, P4HA1, KHSRP, GLS2, SP3, ARHGAP17, SNRNP70, WTAP, CCDC138, CNKSR3,
UBE2E1, ZNF160, XPR1, AKAP8L, PLCB1, PRKCSH, RNF217, KDM4C, DOT1L, TFB2M, BRIP1, GPR158, NMT2, TP53BP1, SRGAP2, CCDC126, FLNA, AP1G1, ELP4, SIL1, RASA2, PROS1, SQSTM1, RB1CC1, EZR,
PHIP, ELOVL7, CDK5RAP1, NEK1, RAP1A, ATG2B, CREM, MRPS15, NUP133, ANXA7, SMURF1, CAVIN1, MAP3K2, AFF1, ABO, AHCYL1, PTTG1IP, MACROD1, LCOR, STX2, CST3, BCL2L2-PABPN1, REPS1, KATNBL1, SAMD4A,
WDHD1, WASL, CASK, STK40, SEC31A, CELF1, MACO1, ZNF207, ZFYVE1, PACS1, FAM193A, PPM1H, ARHGEF3, MFSD11, PABPC1, LUC7L3, MICU1, LARP1, IRAK1, KMT2E, CUX1, NFATC2IP, ECE1, CTNNA1, WDFY3,
NFIA, RASSF3, FUBP1, TMEM181, ABL2, PICALM, DMD, RHOBTB3, ACAP2, CLASP2, FAM78A, PGK1, ARHGAP21, CNOT6L, HIP1, WAC, ANK1, TJP2, ANKRD16, LYRM4, TASOR2, SLCO2B1, MTCL1, MRPS35, RNF24,
STAU2, ZNF804B, VEPH1, ASL, ERCC1, HECTD4, COLGALT1, CCDC91, WASHC5, ATP2B4, SLC6A6, SPATS2, PEAK1, FUS, MIPOL1, CLPX, TANK, MBNL2, OSBPL3, SAMD8, XPO4, PLIN2, SCMH1, GATAD2B, AHCYL2,
CSPP1, ASH1L, S100PBP, INTS6L, ARIH1, PHLPP2, B4GALT2, ROCK2, AK3, ADGRE5, SLC6A8, NRCAM, RBBP5, CTTN, MED13, SIK3, UBE3C, NFAT5, LRRC61, TIAM2, SWI5, PLEKHA4, PAN3, TUSC3, AP3B1,
MYO18B, CAB39, SRPK2, EPB41, CNTN5, LYPLA1, ST6GAL1, TCF7L2, GALNT10, PHF12, WARS1, TNPO2, BACH2, LRSAM1, RNF216, SMC6, SATB2, APOLD1, TCF12, BCL6, UBE2H, ADAMTS14, PHF21A, ZNF281, PRIM2,
GSK3B, LIMK2, FCHSD2, NVL, SLC2A13, SPPL2B, ATOSA, MRTFA, ANAPC10, KLHL13, YARS1, UBE2Z, MAVS, PPFIA4, PDSS2, ITSN1, FHL2, SLC4A7, CHPT1, CCDC82, IGF2BP3, ABL1, APLP2, KHDC1, DCHS2,
SLC39A6, CCDC6, SUPT6H, PPP6R3, PTPRJ, ARL15, MKNK1, UBR5, GBE1, HERC4, B3GALNT2, RAB8B, BRINP3, GGPS1, MARK4, MTRFR, GLYR1, RHBDD3, ASPH, RERE, N4BP2, NIBAN2, BUB1, TMEM120B, ITGA5,
MCPH1, SACM1L, PTEN, PCM1, MPP2, TBC1D22B, WDR20, ANKRD17, GFPT1, GMDS, RPS6KA3, FOXP1, FKBP14, DCAF6, TUT4, DCUN1D4, INPP4A, ZBTB44, PHLPP1, ADNP, LAMP2, USP6NL, CAPZA1, CDH12, CHD9,
SYTL2, NEK7, FBXO28, NR6A1, IRF2BP2, TET1, PI4KA, WNK1, FAM219A, RNF2, MAML2, PIBF1, LRP8, MBTD1, RBM38, TMEM165, RAB1A, FBXO11, PIGU, DHRS3, CEPT1, MAPK8IP3, SRPK1, ITGAV, PRKCQ,
LMNB1, CIZ1, AHI1, ANK3, PRR16, DDX52, RPTOR, TRIM27, SETD5, GALNT5, MAN1A1, NSD2, TGFB1, SUGCT, TUBB6, NGLY1, KLHL24, GOT2, PRKACB, SLC5A3, MEGF9, LYN, MARK3, N4BP2L2, STEAP1B,
ZNF706, NBAS, RELCH, RSRP1, WDR4, SYMPK, TAOK3, STAT3, PLEKHA5, TPST2, NARS1, ARRB1, PTPN7, CFAP70, ZNF638, TSPAN5, PROC, ZNF785, CLOCK, OXNAD1, SFMBT2, PTPRA, EEF1D, LUC7L, LRP10,
RPS7, TRNAU1AP, MTA3, KYAT1, TANC2, TESK2, LARP4B, LGALS8, TNFAIP8, AFDN, TEAD1, NAV1, SCN9A, SAMD4B, ZNF282, SLC4A1, TTC28, CAPN5, DNM2, NCOA6, ZNF292, ACSL4, CAMKMT, MARCHF7, HSPG2,
TAC4, MBNL1, CORO2A, AK4, MAPKAP1, CLIP1, NFATC2, PIP5K1B, CYRIB, RORA, WASF2, GORASP2, NSD3, KDM2A, MYO9B, KIDINS220, SELENOI, PLOD3, ASXL1, TBC1D5, DNM1L, TOP1, SORBS1, UBE2G2, NEBL,
PPP6R2, RAB6A, TRPS1, SPPL3, SIPA1L3, NF1, GAPVD1, ELAVL1, SLA2, TSGA10, IPO9, COPB1, PDLIM5, ZNF248, DLG1, UTRN, PTH2R, ACER3, GDNF, SLC25A13, RHCE, CAPZB, IGF2R, TTLL11, NAA35,
TSC1, IGF2BP2, SEL1L3, HPCAL1, ILRUN, CMIP, CNOT4, PPP3CA, JARID2, MBOAT2, LMBR1, RAB11FIP1, SLC25A43, CD58, SLC25A37, LETM1, RCOR1, ARID1A, WDR33, CLTCL1, PCMT1, MORF4L1, RNF4, SLC2A1, ARG2,
PTBP2, XRN1, FAM13A, ESRRB, THSD4, ATG7, UFD1, SEPTIN11, PDE8A, ARID3B, RARS2, MYO3B, USP32, PPARGC1B, FAM117A, RBPJ, SMYD3, CPPED1, GOLPH3L, CD226, TSC22D2, GNB1, ADAM17, COA1

Down-regulated or lower (499):
AAGAB, AARS1, AATF, ACBD6, ACIN1, ACSL3, ACTG1, ACTR2, ADAMTS3, ADD1, AGFG1, AGO2, AGO4, AGPAT5, AGPS, ANAPC5, ANKRD11, ANKRD12, ANKRD27, ANP32B, ANTXR2, AP2B1, APTX, ARFIP1, ARHGAP18,
ARHGAP24, ARHGAP6, ARID1B, ARID4B, ARL8B, ARMC8, ASH2L, ASPM, ATAD5, ATF7IP2, ATG10, ATG13, ATP1A4, ATP2B1, ATP5F1C, BAZ1B, BCL2L1, BCR, BICRAL, BRCA1, BSG, CADM2, CALN1, CANX, CAP1,
CBFA2T2, CBR4, CBX3, CBX5, CCDC88A, CCNI, CDC25C, CDC42BPA, CDC42BPB, CDCA2, CDCP1, CDK6, CDKAL1, CENPE, CENPF, CEP192, CEP295, CEP350, CFAP161, CHD4, CHEK1, CHML, CKAP5, CLTC, CMSS1,
CNOT10, COMMD10, COX8A, CPQ, CREB3L2, CRPPA, CTSC, CXXC5, D2HGDH, DBF4, DCAF7, DCAKD, DDX56, DFFA, DHDDS, DHX9, DIP2A, DLK1, DNA2, DNAJC5, DNAJC7, DOCK11, DST, DTL, DYNC1LI1,
EEF2, EFTUD2, EHBP1, EIF2S3, EIF3A, EIF4EBP2, EIF4G1, EIF4G3, EML4, ENO1, EPRS1, ERBIN, EVI5, EXOC4, EXOC6, EXT2, EYA3, FAF1, FAM133B, FAM168A, FANCI, FAR1, FBXL13, FDFT1, FDPS,
FER, FNDC3A, FNDC3B, FOXK1, FOXN2, FTL, FTO, GAB2, GABRG3, GALNT11, GALNTL6, GAPDH, GART, GCLM, GIT2, GMPR, GOLGA4, GOLIM4, GPBP1, GPC5, GPCPD1, GPHN, GPHRA, GRAMD1A, GSR,
GTF2E2, GULP1, H3-3B, HACD3, HADHA, HDGF, HEATR1, HERC1, HLCS, HMBOX1, HMGA1, HMGB1, HMGCR, HMGCS1, HNRNPA2B1, HNRNPA3, HNRNPU, HOMER1, HOOK3, HP1BP3, HS2ST1, HS3ST3A1, HSP90AA1, HSP90AB1, HSP90B1,
HSPA5, HSPD1, IARS1, IDE, IGF2BP1, IKZF1, IMMP1L, IMMT, INVS, JAK2, KANK2, KCNK5, KCTD11, KCTD3, KDM5A, KHDRBS1, KIAA1958, KIF13A, KIF18B, KIF2A, KLHDC10, KMT5A, KNL1, KRT18, KTN1,
LARP4, LASP1, LBR, LCORL, LDHA, LDLR, LIMS1, LOC112694756, LRIF1, LRPPRC, LUZP1, LYRM7, MACC1, MACF1, MAN1A2, MAN2A1, MAP3K5, MAPK14, MAPK8, MAST2, MBD4, MDN1, MECR, MED12, MED13L,
MEF2C, MEIS2, METTL16, MGAT5, MKI67, MLEC, MLXIP, MMS22L, MRPL13, MRPL37, MRS2, MRTO4, MSI2, MSN, MUSK, MYADM, NAA15, NAP1L1, NASP, NCAM2, NCKAP1, NCOA2, NDC1, NFATC3, NFE2L1,
NFE2L2, NKTR, NME7, NOL10, NOP58, NPRL3, NR3C1, NRDC, NSMCE2, NUCB2, NUCKS1, NUDC, NUP205, NUP214, NUP43, NUP98, OAZ1, OGT, OLA1, OPA3, OXCT1, P2RX1, P4HB, PARK7, PARN,
PARPBP, PCDHB16, PDCD6IP, PDE3B, PDIA3, PDSS1, PDXDC1, PGRMC2, PHF19, PITRM1, PKP4, PLCD1, PLCL1, PLEC, PLEKHB2, POLH, POLK, PPIB, PPM1F, PPP1R9B, PPP2R5E, PPP4R3A, PRAME, PRELID2, PRKDC,
PRMT3, PRPF40A, PRRC2B, PRRC2C, PSMA1, PSME4, PTBP3, PTMA, PTMS, PTP4A2, R3HDM2, RAB33B, RABEP2, RABEPK, RABL6, RACK1, RAI1, RAPGEF5, RBBP4, RBMX, RCC1, REEP3, RELN, RFX7, RHAG,
RHOT1, RMND5B, ROCK1, RPL12, RPL13A, RPL15, RPL18, RPL27A, RPL28, RPL29, RPL30, RPL37, RPL38, RPL4, RPL7A, RPL8, RPLP1, RPLP2, RPS16, RPS17, RPS18, RPS19, RPS2, RPS3, RPS4X,
RPS6, RPS8, RRP1B, RSF1, RTN3, RUNX1, RUSC2, SAFB, SBNO1, SCAF8, SCARB1, SEC24B, SEC63, SENP5, SERBP1, SETD2, SF3A2, SF3A3, SFT2D2, SGMS1, SIK2, SKP1, SLC12A2, SLC1A5, SLC20A1,
SLC25A1, SLC25A12, SLC25A21, SLC2A3, SLC30A6, SLC30A7, SLC35B4, SLC38A1, SLC39A11, SLC7A11, SMG1, SMIM44, SND1, SNX14, SOS1, SPG11, SPRED2, SPTBN1, SPTLC2, SQLE, SRGN, SRRM2, SRSF4, SS18, SSBP2,
SSR1, SSR3, SSR4, SSX2IP, ST13, ST3GAL2, ST3GAL3, STAG2, STAMBP, STAU1, STRBP, STX18, STXBP1, SUMF1, SUPT3H, SYNCRIP, TACC3, TAF1, TAF2, TAF4B, TASP1, TBCA, TBCE, TCERG1, TENM1,
TFRC, TGOLN2, THOC1, THRAP3, TIMM23, TIMP1, TLN1, TMBIM6, TMC6, TMEM117, TMEM131, TMEM87A, TMOD3, TNKS, TNPO1, TNPO3, TNRC18, TOX4, TPR, TPX2, TRAK1, TRAPPC8, TRIM24, TRIM56, TRPM7,
TSPAN14, TTC7B, TTF2, TUBA1B, TUBB, TUFM, TWSG1, TXNIP, TYW1, UBA2, UBA6, UBAC1, UBAP2L, UBE2B, UBE4B, UBR2, UBR4, UGCG, USP47, USP7, VCL, VPS13B, WDR26, WDR45, WDR7,
WRN, WSB1, XPO1, XRCC2, XRCC5, YBX1, YWHAB, YWHAZ, ZC3H3, ZC3HC1, ZKSCAN1, ZMYND8, ZNF106, ZNF175, ZNF215, ZNF260, ZNF280D, ZNF440, ZNF496, ZNF586, ZNF609, ZNF644, ZNF652, ZNF75A
